Organism: Homo sapiens
Source: Harmonizome dataset LINCS L1000 CMAP Signatures of Differentially Expressed Genes for Small Molecules
Set type: small molecule perturbation
Association: gene-small molecule associations by differential expression of gene following small molecule perturbation
Measurement: gene expression by L1000 assay

Increased expression (47):
1060P11.3 ADGRL4 ADIRF ANPEP AQP1 AREG ARL4C ARMCX1 CA4 CAV1 CD24 CD93 CDH5 CLEC2B CORO1A CRABP1 CYP4B1 EPAS1 FAM107A FBXO11 GPM6B IGHM JAG1 KCNJ16 LAPTM5
MFAP5 MT1M NLRP2 PAPSS2 PDZD2 PLCB3 PLVAP PPP1R13B PVALB RFTN1 RGCC RPS6KA2 SCGB1D2 SCGB2A2 SGK1 SLC6A8 SNAI2 SOD2 TFPI2 TPSAB1 VTCN1 VWF

Decreased expression (35):
- CCL20 (C-C motif chemokine ligand 20)
- SERPINA3 (serpin family A member 3)
- SNHG32 (small nucleolar RNA host gene 32)
- LYST (lysosomal trafficking regulator)
- FLNA (filamin A)
- DLG5 (discs large MAGUK scaffold protein 5)
- CTSH (cathepsin H)
- MGP (matrix Gla protein)
- DSP (desmoplakin)
- SCD (stearoyl-CoA desaturase)
- KYNU (kynureninase)
- TLR4 (toll like receptor 4)
- ANXA5 (annexin A5)
- LIMCH1 (LIM and calponin homology domains 1)
- SRSF6 (serine and arginine rich splicing factor 6)
- DMXL2 (Dmx like 2)
- INPP4B (inositol polyphosphate-4-phosphatase type II B)
- HSPA8 (heat shock protein family A (Hsp70) member 8)
- RETREG3 (reticulophagy regulator family member 3)
- LDLR (low density lipoprotein receptor)
- LDOC1 (LDOC1 regulator of NFKB signaling)
- COL4A5 (collagen type IV alpha 5 chain)
- DDX3Y (DEAD-box helicase 3 Y-linked)
- GSAP (gamma-secretase activating protein)
- SET (SET nuclear proto-oncogene)
- APLP2 (amyloid beta precursor like protein 2)
- NREP (neuronal regeneration related protein)
- SRC (SRC proto-oncogene, non-receptor tyrosine kinase)
- ELP1 (elongator acetyltransferase complex subunit 1)
- TCN1 (transcobalamin 1)
- MSX1 (msh homeobox 1)
- ACACA (acetyl-CoA carboxylase alpha)
- SMCO4 (single-pass membrane protein with coiled-coil domains 4)
- ACSL1 (acyl-CoA synthetase long chain family member 1)
- CST3 (cystatin C)

Gene list: BRD-K37021324_2-(4-(5-chloro-2-(cyclopentyloxy)phenylamino)-6-(pyrrolidin-1-yl)-1,3,5-triazin-2-ylamino)ethanol wh-gc-round5-70_HEPG2_6.0_h_10.0_um
